Gene list: BRD-K53423944_6-[4-(3-chlorophenyl)piperazin-1-yl]-3-cyclohexylpyrimidine-2,4(1H,3H)-dione_A549_6.0_h_10.0_um
Species: Homo sapiens
Database: Harmonizome dataset LINCS L1000 CMAP Signatures of Differentially Expressed Genes for Small Molecules
Set type: small molecule perturbation
Association: gene-small molecule associations by differential expression of gene following small molecule perturbation
Measurement: gene expression by L1000 assay

Increased expression (165):
1060P11.3, A2M, ACKR3, ADH1C, AKAP8L, ALB, ANOS1, APLP2, APOD, AREG, ARG1, ARG2, ARPP19, ASPN, ATF3, ATP1B1, ATP2C1, BCL2A1, C1orf54, CALD1, CCN1, CD14, CD163, CD36, CD59,
CD74, CD83, CD9, CDH1, CDK5R1, CDO1, CES1, CHI3L1, CHIC2, CHST15, CKB, COLEC12, CPB1, CPE, CSRP2, CST3, CTNNAL1, CTSK, CTSV, CTTN, CUX2, CXADR, CXCL10, CXCL13, CXCL14,
CXCL9, CYP1B1, CYP2A6, CYP51A1, DCN, DHCR7, DLX2, DPT, DSP, EGR2, EGR3, ENPP2, ENPP4, F11R, FBXO11, FHL1, FKBP1B, FST, FUCA1, FZD7, G0S2, GAA, GCLC, GLUL, GNAI1,
GPM6B, GPNMB, GPX3, GSN, HAMP, HDAC9, HES1, HLA-B, HLA-C, HLA-F, HLA-G, HMGN5, HOXA10, HSD11B1, HSD17B6, IDI1, IGF1, IGLL1, JAG1, KCTD12, KIF5C, KLF10, KRT14, KRT23, KRT5,
KRT6B, LEPROT, LUM, MCOLN1, MIR22HG, MMP10, MMP9, NAMPT, NEDD4L, NEFH, NELL2, NFIL3, NMT2, NMU, NR4A3, OLFM4, ORM1, OSBPL8, P4HA1, PAK1IP1, PCDH7, PCK1, PCSK6, PDGFC, PECAM1,
PEG10, PFN2, PLA2G2A, PLEKHF2, PLTP, PPP1R2, PRKAR2B, PTTG1IP, RBP4, RCAN2, SAT1, SDC2, SDS, SELENBP1, SERPINF1, SFN, SLC1A1, SNCA, SOD2, SORT1, SOX4, SPARCL1, SPON1, SYT1, TACSTD2,
TFR2, THBS1, TIMP3, TMEM158, TRIB1, TSPAN13, TTC3, TUBB2A, TUSC3, UGCG, UGT2B15, USP1, VNN1, XIST, ZFP36L2

Decreased expression (101):
FNBP4 KIAA0485 ABR PIP4K2B PDE10A MSANTD2 N4BP2L2 CDK12 BAZ1A PRKCA GPRC5A MPHOSPH9 SYNRG CNOT4 PPARG NFIB AQP3 TRMT13 HIVEP2 ABCA1 TFPI ZNF586 PPP1R10 SFTPB CCNF
MGA EDRF1 SLK LYZ SETX DMBT1 ARID4B LOC100272216 PLAC8 CEACAM6 E2F2 SUPT20H ANKRD10 GLI2 CHD9 LIMCH1 OXTR MBNL2 KIF14 KRT7 SRC CEP192 GTF2H1 CEP55 POLG2
TESC RNF111 KCNN4 ZNF573 ZDHHC6 THOC2 TERF2 JADE2 FKSG49 TIMM9 FAM216A SLC24A3 CEP170 HGF SENP6 INAVA ZC3H4 RPL31 LYST IFI44L UBE3C ASXL2 TSEN2 HOPX NUP62
CA12 PIK3R4 FNDC3B RAD9A CEMIP2 RXYLT1 NFX1 ELANE CD200 CX3CR1 MAP2K5 CRK GABPB1 S100PBP TUBGCP3 TIA1 GOLGA8B GOLGA8A PIK3C2B TBC1D31 JADE1 MGLL DUSP3 ANKRD36B BRCA1
CASP8AP2
